Gene list: Baicalin_HS-578T
Species: Homo sapiens
Database: Harmonizome dataset Tahoe Therapeutics Tahoe 100M Perturbation Atlas
Description: Baicalin perturbation in HS-578T cell line (Tahoe Therapeutics)
Set type: drug perturbation
Association: gene-drug perturbation associations by differential expression of gene following drug perturbation
Measurement: gene expression by RNA-seq

Increased expression (100):
FN1, SPARC, IGFBP3, FNDC3B, VEGFA, HIVEP2, COL6A3, PLEC, SPOCK1, TGFBI, SLC39A14, ST3GAL1, CADM1, VMP1, SOD2, FTH1, COL6A1, P4HB, ATP13A3, EEF2, CYB5R3, HIPK2, FLNA, SLC4A7, RPL35A,
PDLIM5, JARID2, CD44, MRTFA, ENO2, ADM, UGCG, ITGA5, JAG1, PICALM, HYOU1, FTL, COPA, SETD5, HILPDA, SPAG9, IL6, SLC7A2, YAP1, HSPA9, SDC2, RPS6, BRD2, MAP4K4, RASA2,
EPS8, RPS25, HLA-A, MBNL1, TFG, KMT2C, ATP2B4, EEF1A1, RND3, CCNY, RPL37A, ZSWIM6, ADAM9, PSME4, DYRK1A, INTS6, ADAM17, COL5A3, ZFAND3, MSN, BHLHE40, UBE2H, WTAP, GPBP1, CAMTA1,
OSBPL9, RAB6A, MYO1B, RPS11, STC2, RERE, IRF1, QKI, GSK3B, PLOD1, SRSF3, RNF145, SKIC3, HUWE1, TNIP1, RPS17, ID2, MICAL2, EDIL3, FMNL2, MYH9, CYLD, GFPT2, VEGFC, GNG12

Decreased expression (100):
MT2A, NDRG1, HSPA5, TIMP3, VIM, CDH13, PSD3, GAPDH, TRIO, PLOD2, GBE1, ZBTB20, SEMA5A, RRBP1, ITGA2, ENO1, HSP90B1, STC1, AHNAK, MT1X, NKAIN3, TM4SF1, COL5A1, MARCKS, CALR,
MAGI2, PDE10A, ASPH, TMSB4X, ITPR2, SLC24A3, CENPF, CANX, VCAN, RUNX1, LMAN1, PLAUR, PRELID2, TPM4, DST, ZEB1, TRPS1, CAVIN1, RAD21, DLG1, NAV1, YWHAZ, SBF2, CALU, STAT1,
SH3PXD2B, ANXA2, SMC4, LOXL2, ATXN1, COL1A1, ANTXR2, ADAMTS6, H1-0, ZMYND8, ARL6IP1, ADAM12, PGK1, BNC2, ANKRD12, EIF1, EFNA5, FRMD4A, PDE4D, LIMS1, VPS13B, SUPT3H, TOP2A, PARP14, TMSB10,
PJA2, MKI67, PRR16, TPX2, PRRC2C, EXOC4, ABCA1, LOC112694756, GARS1, NF1, RLF, MAP1B, FOXP1, CALM1, GJA1, PLCB1, YEATS2, TMEM263, CENPE, FYN, LGALS1, KIAA1328, BNIP3L, SGIP1, CAPN2
